CPC006 THP1 6H-ag14361-25.0
Homo sapiens, Enrichr library LINCS L1000 Chem Pert

Set type: genes differentially expressed after treatment with a drug or compound
Resource: https://clue.io/

Up-regulated or higher (101):
- ABCA5 (ATP binding cassette subfamily A member 5)
- ACAN (aggrecan)
- ADAP2 (ArfGAP with dual PH domains 2)
- ADRA1A (adrenoceptor alpha 1A)
- AKIRIN2-AS1
- AKR1A1 (aldo-keto reductase family 1 member A1)
- APOA1 (apolipoprotein A1)
- ARHGEF9 (Cdc42 guanine nucleotide exchange factor 9)
- ASAH1 (N-acylsphingosine amidohydrolase 1)
- ASPH (aspartate beta-hydroxylase)
- ATG9A (autophagy related 9A)
- ATP1B1 (ATPase Na+/K+ transporting subunit beta 1)
- ATP2A3 (ATPase sarcoplasmic/endoplasmic reticulum Ca2+ transporting 3)
- ATP5F1D (ATP synthase F1 subunit delta)
- BAP1 (BRCA1 associated deubiquitinase 1)
- BIN3 (bridging integrator 3)
- BNIP3L (BCL2 interacting protein 3 like)
- CALM1 (calmodulin 1)
- CAPG (capping actin protein, gelsolin like)
- CAPZA2 (capping actin protein of muscle Z-line subunit alpha 2)
- CBR3 (carbonyl reductase 3)
- CCDC30 (coiled-coil domain containing 30)
- CCHCR1 (coiled-coil alpha-helical rod protein 1)
- CD40 (CD40 molecule)
- CDC14A (cell division cycle 14A)
- CDC40 (cell division cycle 40)
- CDY1 (chromodomain Y-linked 1)
- CIB2 (calcium and integrin binding family member 2)
- COLGALT2 (collagen beta(1-O)galactosyltransferase 2)
- COPS7B (COP9 signalosome subunit 7B)
- COPS8 (COP9 signalosome subunit 8)
- CREB3L1 (cAMP responsive element binding protein 3 like 1)
- CTRL (chymotrypsin like)
- DDX28 (DEAD-box helicase 28)
- DKC1 (dyskerin pseudouridine synthase 1)
- DNAJC6 (DnaJ heat shock protein family (Hsp40) member C6)
- DOC2B (double C2 domain beta)
- DUSP6 (dual specificity phosphatase 6)
- ENDOU (endonuclease, poly(U) specific)
- FOXC2 (forkhead box C2)
- FRMPD1 (FERM and PDZ domain containing 1)
- GMDS (GDP-mannose 4,6-dehydratase)
- GNA11 (G protein subunit alpha 11)
- GOLGA1 (golgin A1)
- GUF1 (GTP binding elongation factor GUF1)
- HAS1 (hyaluronan synthase 1)
- HNRNPA3 (heterogeneous nuclear ribonucleoprotein A3)
- HTR2C (5-hydroxytryptamine receptor 2C)
- HTR3A (5-hydroxytryptamine receptor 3A)
- ICAM1 (intercellular adhesion molecule 1)
- IFNGR1 (interferon gamma receptor 1)
- IL16 (interleukin 16)
- IL21R (interleukin 21 receptor)
- IPO7 (importin 7)
- ITCH (itchy E3 ubiquitin protein ligase)
- ITGB3 (integrin subunit beta 3)
- JPT2 (Jupiter microtubule associated homolog 2)
- JUN (Jun proto-oncogene, AP-1 transcription factor subunit)
- KAT6A (lysine acetyltransferase 6A)
- KAT7 (lysine acetyltransferase 7)
- KBTBD2 (kelch repeat and BTB domain containing 2)
- KCNA10 (potassium voltage-gated channel subfamily A member 10)
- KCNA2 (potassium voltage-gated channel subfamily A member 2)
- KHDRBS3 (KH RNA binding domain containing, signal transduction associated 3)
- KIAA0894
- KLF9 (KLF transcription factor 9)
- KLHL22 (kelch like family member 22)
- LILRA2 (leukocyte immunoglobulin like receptor A2)
- LMAN2L (lectin, mannose binding 2 like)
- MATCAP2 (microtubule associated tyrosine carboxypeptidase 2)
- MTCL1 (microtubule crosslinking factor 1)
- MYC (MYC proto-oncogene, bHLH transcription factor)
- NALF2 (NALCN channel auxiliary factor 2)
- NOS2 (nitric oxide synthase 2)
- NOSIP (nitric oxide synthase interacting protein)
- NPAT (nuclear protein, coactivator of histone transcription)
- NPHS1 (NPHS1 adhesion molecule, nephrin)
- NPR1 (natriuretic peptide receptor 1)
- NR0B1 (nuclear receptor subfamily 0 group B member 1)
- NR0B2 (nuclear receptor subfamily 0 group B member 2)
- NR2F6 (nuclear receptor subfamily 2 group F member 6)
- OR10J1 (olfactory receptor family 10 subfamily J member 1)
- PCLAF (PCNA clamp associated factor)
- PIGF (phosphatidylinositol glycan anchor biosynthesis class F)
- PNLIPRP2 (pancreatic lipase related protein 2 (gene/pseudogene))
- PROM1 (prominin 1)
- PRY (PTPN13 like Y-linked)
- PTGDR (prostaglandin D2 receptor)
- PTPRJ (protein tyrosine phosphatase receptor type J)
- PVR (PVR cell adhesion molecule)
- RARB (retinoic acid receptor beta)
- RFC5 (replication factor C subunit 5)
- RTN3 (reticulon 3)
- SLC25A4 (solute carrier family 25 member 4)
- TAF4 (TATA-box binding protein associated factor 4)
- TANC2 (tetratricopeptide repeat, ankyrin repeat and coiled-coil containing 2)
- TMEM132A (transmembrane protein 132A)
- ZKSCAN5 (zinc finger with KRAB and SCAN domains 5)
- ZSCAN2 (zinc finger and SCAN domain containing 2)
- ZWILCH (zwilch kinetochore protein)
- ZXDC (ZXD family zinc finger C)

Down-regulated or lower (83):
ATP6V1D, HESX1, LSM6, SSTR3, CGGBP1, SNTB2, ASGR1, CLDN7, IER3, BMP7, LSR, PGM5, CD84, PARM1, TUBB6, CTNNA1, AKR1C1, CNOT8, ADGRB1, CYP3A43, FUBP1, NENF, PGRMC1, GYPA, CCNC,
ITGA5, FERMT2, BABAM2, CDC42, GCAT, PLS1, DENR, GRK6, EZR, AARSD1, AGK, CCDC144A, CMKLR1, ATP6V1F, ATP6V0E1, ACTB, ABCC8, CSRP1, APOBEC3A, IFT81, TSPAN3, BAHD1, BEND5, ARID3B, CD59,
DUSP4, APOC1, EPB41L2, ADSS2, PEA15, AGRN, TIAM1, ZMIZ1, SEC61A2, BECN1, BCAT1, ARMC8, SLCO5A1, CAST, OR2W1, SCRN1, GPRASP3, CEMP1, AMPD2, OXCT1, GAR1, GNAS, GNAI2, AVIL, GATA3,
EPHA3, KLHDC8A, GGTLC1, ARHGDIA, ATP2A3, ADGRB3, NQO2, RAB11FIP2
